A20 Canonical Wnt-Signaling Ripk4 GSE111084 1
Homo sapiens, Enrichr library RNAseq Automatic GEO Signatures Human

Study: GSE111084
Set type: genes differentially expressed between conditions of a GEO RNA-seq study

Up-regulated or higher (250):
PAIP2, UGDH, KPNA2, TIMP1, ENO2, TNFRSF10D, NANS, KEAP1, DTD1, PGRMC1, RP11-1035H13.3, SELENOT, CYP51A1, BHLHE40, PFKFB3, AZIN1, SLC16A1, BECN1, NUDC, AC007192.4, SNF8, RPL35A, HMGB1P5, MAP1LC3C, TNFAIP3,
OSTF1, TUBA1A, SERBP1, CAND1, FAU, RPS9, CD68, CALM1, MCL1, FAM162A, EMC9, COA6, CDC27, RPL7, MAPRE1, TPI1, PYURF, LTAP1, CORO1C, SLIRP, PEBP1, BEX3, GARS1, MAP2K1, MRFAP1,
ISCA1, KIFAP3, NDUFA1, VBP1, TIMCC, ATP5MC2, HINT1, ERRFI1, COA4, PFN1, BOLA2B, ABRACL, CHMP7, EFNB2, VDAC2, UBL5, CTD-3214H19.4, EIF2S2P3, ELOC, AIDA, MYG1, PFKFB4, PDE4B, ACTG1, PPP1R14B,
EBP, NDUFB11, SKIC8, CBLB, PFDN4, GLRX, RPL10A, SNRPB2, RPL11, SLC39A10, SDCBP, ALDOA, CTC-575D19.1, NBL1, CKLF, NDUFB6, MPHOSPH6, COMMD6, CLNS1A, RP11-449H3.3, RPL31, CTNNBL1, TOMM7, RPL6, RPS21,
RPL37A, RPS4X, NDUFS5, S100A10, RPL23A, RPL34, CNPY2, ETHE1, PPIAL4C, MAD2L1, SERP1, PHGDH, ATP5PO, MZT2B, RPL13A, ADM, RPS18, LDHB, RPL36AL, RAB3IP, COXFA4, APOLD1, PEX5, FDX1, DCAF12,
GAPDH, HK1, LDHA, PCDHGB2, RPL18, PNP, RNF6, PPP1R3B, DCP2, SLC2A1, EEF2, PPP2CB, GEMIN6, MRPL40, PRDX1, RPS15A, RPL17, S100A6, CDC42EP1, ZNF593, RPS19, MZT1, CD63, RPL3, RPL30,
PARK7, NUDCD1, CNN2, AC005534.6, RPL39, PGAM1, HK2, RPS13, RPS26, RPL26, CTD-2545G14.7, BNIP3L, DDIT4, CD99L2, UQCRH, GSTO1, PGK1, NDUFA3, EEIG1, RIDA, RPL19, ALDOC, SRSF9, RHOF, PFKP,
GSTT2, PTPA, PSMA6, RP11-140L24.4, TBC1D3K, VAT1, AP3S1, TXN, PDE4D, RPS15, TMSB10, NOP53, DUSP5, FIBP, UPRT, PDP1, TM4SF1, NDRG1, ZNF672, KLF2, RPS10, PDCD2, COX5B, ARL6IP4, MDH1,
RPS14, KRT10, COX7C, COX8A, PKM, ISY1-RAB43, SMIM11, SLC39A1, TIPIN, ELOB, XTBD1, FABP5, SLC16A3, GPI, SMS, ELAVL1, RUVBL2, HMGCR, DDX50, RPS12, ENO1, FLNB, MSMO1, COX20, RPL4,
UBE2L6, C6orf62, RPS20, H3-3A, FSCN1, RAB12, CISD2, BCL2A1, TRAPPC3, BAHD1, DUSP6, ALDH7A1, INTS13, ATAD1, RPS17, SEM1, ACTR6, P4HB, ARL3, ARLN, CTXN1, BZW1, CIAO2A, RPS27A, COPG2

Down-regulated or lower (250):
ABCC5, ABCC9, ADA, ADAM32, AFAP1, AFDN, AFF1, AGAP9, AHSA2P, AL589743.1, ANKRD10, ANKRD36B, ANKRD36C, ARHGAP28, ARID1A, ATAD5, ATF6B, ATG2B, ATL3, ATP9A, BIRC3, BLTP1, BSDC1, CCDC136, CCDC146,
CCDC150, CCDC88C, CCNL2, CDC7, CDK10, CENATAC, CEP135, CEP295, CEP350, CHD9, CICP14, CLDN12, CLK2, CNTRL, CROCCP3, CRY1, CXCL8, CYP3A5, DBF4P1, DDIAS, DDX52, DMTF1, DPP7, E2F5, EEF1A1P11,
EEF1A1P6, EP400P1, EXOSC1, EYA3, FABP5P7, FAM111B, FANCA, FMNL2, FN1, FNBP4, FRK, GABPB2, GEN1, GIGYF1, GIT2, GNPTG, GOLGA3, GOLGA6L4, GOLGA6L9, GOLGA8B, GSG1, GTF2IP13, GTF2IP20, HERC1, HERC2P2,
HERC2P3, HIVEP1, HOXB6, HYPK, IKBKB, IKZF3, INO80D, ITPR3, JMJD7-PLA2G4B, KMT2A, KMT2B, KMT2C, KMT2D, KMT5A, KNTC1, KRAS, LAMA5, LNPEP, LOC102724594, LRRC37A2, LRRC37A4P, LSM12P1, LTO1, MAN2A2, MAN2C1,
MARF1, MDM4, METTL2B, MORC4, MRE11, MSH5-SAPCD1, MSTO2P, MT-ATP6, MT-CO1, MT-CYB, MT-ND1, MT-ND2, MT-ND3, MT-ND4, MT-ND4L, MT-ND5, MT-ND6, MTBP, MTCO1P40, MTND2P28, MYO19, NAA40, NAP1L1P1, NAV3, NBPF12,
NBPF9, NCOA6, NCOR1, NEURL4, NIPBL, NKTR, NOL8, NOPCHAP1, NPIPA1, NPIPA5, NPIPB11, NPIPB5, NPR2, NSD2, NT5DC3, ODF2, ODF2L, OGT, PATL1, PEAR1, PGAP6, PHACTR4, PHC3, PI4KA, PKD1,
PKD1P6, PNISR, POGLUT2, POLE, POLR2A, POTEI, PPARA, PPP1R12B, PPP6R1, PPRC1, PRDM2, PRP4K, PRPF3, PRRC2B, PRRC2C, PRRG1, QRICH1, RAB2B, RALGAPA1P1, RBM39, REL, REV3L, RHPN1, RNF207, RP11-1212A22.1,
RP11-231C14.4, RP11-347C12.1, RP11-577H5.5, RP11-673C5.1, RP11-819M15.2, RP11-958N24.1, RPAP2, RPL32P3, RPL3P4, RPLP0P2, RSRP1, SANBR, SAXO6, SETD5, SFT2D2, SHLD2P3, SLC7A6, SMG1, SMG1P5, SMIM11B, SNX18P12, SPATA6L, SPDYE16, SPDYE2, SPEN,
SRRM2, SS18L1, ST3GAL5, STARD8, STARD9, STXBP5L, SUGP2, SULT1A1, SYNE1, SZT2, TASOR2, TCERG1, TIAL1, TMEM120B, TMEM259, TNPO2, TONSL, TPM2, TPM3P9, TPR, TRAF1, TRAF3, TRIO, TRPM7, TRRAP,
TTC3, TTLL3, TTN, U2SURP, UBE2Q2P2, UTP14C, VDR, VPS13D, WDR27, WNK1, XRCC2, YJEFN3, ZBTB40, ZC3H11A, ZNF138, ZNF26, ZNF300, ZNF431, ZNF432, ZNF557, ZNF652, ZNF737, ZNF8, ZNF839, ZNF841
